Set: GSE85880,GSE85881 0 V 1 TRETINOIN HUMAN
Species: Homo sapiens
Database: Enrichr library RummaGEO DrugPerturbations 2025
Study: GSE85880, GSE85881
Set type: genes differentially expressed after treatment with a drug or compound
Resource: https://rummageo.com/

Up-regulated or higher (594):
ABCA3, ABCC8, ACBD7, ACOT1, ACSM3, ACTR3C, ADA2, ADAM23, AEBP2, AHDC1, AHRR, AKTIP, ALDH1L1, ALG12, ALG6, ANKRD30BL, ANKRD65, APBA2, APBB2, APOBEC3H, AQP3, ARHGAP39, ARHGEF7, ARL17B, ASPM,
ASRGL1, ATF3, ATP6V0E2, ATP8A1, ATXN1L, BAZ1B, BBS9, BCL2L1, BCL7A, BCO1, BKGD, BLTP1, BRD2, BRD9, BSN, BTBD3, BTNL2, BUB1B-PAK6, C19orf12, C2CD2, C2CD5, C4orf36, C5orf63, CA14, CA4,
CABLES2, CABP1, CACNA1E, CACNA1H, CAMKK1, CARHSP1, CASKIN1, CAVIN4, CC2D2B, CCDC142, CCDC175, CCDC181, CCDC66, CCNK, CD24, CDC37L1, CDC42BPA, CDH12, CDH4, CDIN1, CDKL2, CDS2, CEBPZOS, CELSR1, CELSR2,
CENPS-CORT, CENPV, CEP295, CERCAM, CFAP20DC, CFAP97D2, CFH, CGREF1, CHD1, CHD7, CHRNA4, CHRNB2, CIDEB, CIMAP1C, CIPC, CKAP2, CLASRP, CLEC4E, CLU, CLYBL, CMTR2, CNKSR3, CNOT12, CNTNAP3, CNTNAP3B,
COBL, COG3, COMT, CORO2B, CRACR2A, CSF3, CTDSPL, CTSF, CTSH, CUX2, CWC22, CYB5R5, CYFIP2, CYP2U1, CYP4F22, CYP4V2, DCAF12L1, DCAF16, DCDC2, DDRGK1, DDX17, DDX43, DEDD2, DHFR2, DIPK1B,
DLEU7, DLX5, DNAJA4, DNAJC18, DOCK10, DOCK11, DOCK3, DOK1, DRAXIN, DRC4, EDA2R, EEF1G, EFCAB9, EFL1, EFNA5, EIF2AK1, EIF3CL, EIF3L, ELAVL2, ELOA, ELOF1, ELP4, EMD, EME2, ENPP4,
EPB41L5, EPHB1, EPPK1, ERCC1, ERGIC3, ERVMER34-1, ESD, ETAA1, F8A2, F8A3, FAM124A, FAM131B, FAM156A, FAM193A, FAM221A, FAT1, FGD4, FGF14, FGFBP3, FGFR4, FLG, FLG2, FLT3, FMNL2, FN3K,
FOXN4, FOXO3, FRRS1L, FSCB, FUCA1, FUZ, GABRA3, GAL3ST1, GALNT18, GAS6, GDPD2, GEMIN8, GIT1, GLIS2, GLUL, GNAZ, GPRC5D, GRAMD1C, GRIN2A, GRM2, GSTM5, GSTZ1, GTF2H2, GTF2H2C, H1-0,
H2BC21, HM13, HNF1B, HNF4G, HOMER2, HOXA2, HOXA3, HOXB3, HOXB7, HOXB8, HOXC4, HOXD1, HOXD3, HOXD4, HOXD8, HRNR, HS6ST1, HYDIN, IBA57, IFT22, IGLON5, IGSF9, IHO1, INCENP, IRAK1BP1,
IRF7, IRS2, IRX1, ISM1, JADE3, JRK, KBTBD11, KCNJ11, KCNQ4, KCTD1, KIAA0408, KIAA0930, KIAA1671, KIF1B, KIT, KLF4, KLHDC7A, KLHL11, KMT2E, KRABD1, LAMP3, LCTL, LHCGR, LHFPL3, LIAT1,
LRIG1, LRRC31, LRRC34, LRRC61, LRRIQ3, LRRN1, LZTS1, MAF1, MAML1, MAP3K7CL, MAP7D3, MAPT, MAVS, MBNL3, MCF2L, MDC1, MEAF6, MED16, MED19, MED28, MEIOB, MEN1, MEPCE, METTL18, MEX3B,
MGAT4D, MIA3, MICAL1, MIF4GD, MKRN3, MLLT10, MMP12, MMP3, MOB3B, MSL2, MTCL3, MYEF2, MYLK, MYLK2, MYO5A, MYOT, N4BP3, NACC2, NALF1, NANOS1, NAP1L1, NBPF3, NBPF8, NCOA3, NECTIN1,
NEK3, NEK5, NEUROG2, NHLRC3, NIN, NKAPL, NMUR2, NOP53, NPIPA8, NRARP, NRCAM, NRGN, NRXN2, NSA2, NSD2, NSMCE1, NUDCD2, NUDT11, NUDT12, NUDT8, NUTM2F, OAF, OLIG3, ONECUT1, ONECUT2,
OPTN, OR10K1, OR13G1, OR14A2, OR2AE1, OR52N4, OR56B1, OR5T2, OR6F1, OTUD3, PABPC3, PAF1, PCDH8, PCDHA10, PCDHA2, PCDHA3, PCDHA5, PCDHA6, PCDHA9, PCDHB12, PCDHB3, PCDHB7, PCDHGA1, PCDHGA10, PCDHGA11,
PCDHGA3, PCDHGA7, PCDHGA8, PCGF2, PDPK1, PDPN, PGBD5, PGBDF, PHF23, PIGM, PIP4K2A, PITPNM3, PKMYT1, PKNOX2, PLD6, PLEKHH2, PLEKHM1, PLPPR2, PNMA8C, PNPO, POFUT1, POLDIP3, POLR3H, POMZP3, POTEB3,
POTEF, POU6F2, PPIP5K2, PPM1B, PPP4R4, PREX2, PRH1, PRKCA, PRODH, PROM2, PRP4K, PRPF40B, PRRG1, PRXL2B, PSG5, PSG6, PTAR1, PTGDR2, PTGR3, PTH2R, QNG1, QSER1, RAB15, RAB23, RAB6B,
RAB8B, RABEP1, RABIF, RASL10B, RASL11B, REC8, REEP2, REEP6, REV1, RGMB, RGS6, RHBDL3, RHOU, RIMKLB, RND2, ROBO4, ROPN1B, RPL17-C18orf32, RPL18A, RPL19, RPL3, RPL5, RPL9, RPLP1, RSPH10B,
RTN3, RUMY3, RWDD2B, S100A6, SASH1, SAT2, SCAI, SCN10A, SCRIB, SCUBE2, SDR42E1, SEMA4A, SEMA4D, SEMA4G, SEPTIN14, SEPTIN4, SESTD1, SFI1, SH2B2, SH3GL2, SIK2, SIPA1L3, SKI, SLAIN1, SLC15A3,
SLC1A6, SLC23A1, SLC25A23, SLC25A26, SLC25A30, SLC2A11, SLC5A12, SLC5A2, SLCO1A2, SLCO6A1, SMPD3, SNIP1, SNX8, SOCS4, SOST, SOX2, SOX3, SP2, SPAG9, SPEM3, SPINK5, SPON1, SPSB2, SRCIN1, STEAP1,
STEAP2, STOX1, STOX2, STX2, STX7, SULT1C3, SULT4A1, SYNDIG1, SYNRG, SYS1, TADA1, TAF15, TAF9B, TANC1, TAOK1, TBX10, TBX15, TCEAL5, TCP11, TDP1, TEF, TENT5B, TFAP2C, TFAP4, TGFBRAP1,
TGM1, THAP5, THSD4, TIAM1, TJAP1, TLK2, TLR5, TMEM109, TMEM218, TMEM64, TMEM80, TNRC6C, TOLLIP, TOX, TRIM2, TRIM4, TRIM59, TRIM61, TSHZ1, TSHZ3, TSPAN18, TTLL12, TUBB, TUBB4A, TUBB8B,
TWNK, TXNRD2, TYW3, UCK2, UFM1, ULK4, UNC119B, URM1, USF3, UVRAG, VCX3B, VSTM2B, VWA3B, VWA5B1, WAPL, WASF3, WDCP, WDR17, WDR97, WIF1, WSCD1, WWC1, WWC3, XNDC1N, ZBTB21,
ZBTB24, ZBTB33, ZC3H14, ZDBF2, ZEB2, ZFP1, ZFP3, ZFP91, ZIC1, ZIC4, ZNF208, ZNF251, ZNF263, ZNF341, ZNF354C, ZNF384, ZNF391, ZNF398, ZNF420, ZNF423, ZNF439, ZNF451, ZNF501, ZNF502, ZNF528,
ZNF540, ZNF559-ZNF177, ZNF560, ZNF567, ZNF568, ZNF572, ZNF585A, ZNF585B, ZNF605, ZNF609, ZNF662, ZNF677, ZNF718, ZNF726, ZNF728, ZNF829, ZNF880, ZSCAN16, ZSWIM9

Down-regulated or lower (568):
NPR1 H2AB1 PSKH2 HTR1E B3GNT9 KANK1 SPACA6 C11orf52 SPRED3 PKIG NPY5R RNF14 KCNK13 SAMD3 GPR148 SPRY4 DLX1 FLNA CA3 TMC6 LGR5 PRTFDC1 DPP7 CASP10 PARP8
EPHB3 OR10G8 PPP3CA CIB1 LPP WNT5A S100Z HOXA13 ARHGAP29 NDUFC1 LPIN2 OR6C4 LRRC2 LRFN5 HAS2 LRRC25 SEC61G KRTAP5-11 PNMA5 COX11 MAGED2 FSHR PARP3 GAB3 PTGER3
TSPAN7 MLF1 SPTLC3 TMSB10 SEZ6L CAV2 GATA4 IL33R EGFLAM ANGPTL2 LIMA1 HHEX FAHD1 DUSP6 ARID3B KCNK12 AFAP1L1 PTP4A3 SF3B6 GPR108 TSLP S100A11 SMARCA2 MAML2 DDX53
PLXND1 APCDD1L CCDC68 NNAT LRRFIP1 KRT18 FSTL5 DIO3 SPRY2 ANGPT2 CPPED1 ENDOG SHC1 PAAF1 MYO1B RAB17 DMRTA1 TMC5 LRRC9 DNTTIP1 ETV5 OR10S1 GUCY2D RGPD3 GPX2
OTX2 LCP2 CTNNB1 FAM89A SLC27A6 TMED7 ALKBH3 ADA TIMP1 TCEAL7 LAMTOR5 TNS2 EPHA3 TNNC1 KCNJ2 SGCZ OR2A12 ZFAND6 VCP CCDC192 MYO18A MARVELD1 DRP2 ACSF2 PAIP1
MGST2 ITPR1 WIPF1 GON7 FGF8 APLNR SLAMF1 NPY1R GSTM1 ETFB CYP26A1 RAB27A MAML3 SERPINB6 ZNF816 ELFN1 GIMAP6 EPB41L2 IGFBP6 IGSF23 PDGFRA LASP1 PTPRK KDR SFTPD
IL27RA AQP12B LAMB1 RHOC LTBR ADAMTS1 TRDN UBASH3B TMEM132E C4B LIFR SELENOW RYR3 NDUFA8 HESX1 FREM2 PGPEP1L CHST9 POU2F3 HLA-C IRF2BPL SMIM30 GOLGA6A FLNB RALYL
IGSF3 LRP10 SMARCA1 LDLRAD4 DUSP4 SUSD1 TRIM16 ZNF385D PTBP2 TGFBR2 RNF113B TMEM119 FERMT2 SLC2A14 PRDM11 TEX9 SPAG11B RNASE9 COL5A1 TNFSF14 RASGRP3 BEX3 CTBS TRHDE RGPD8
HNMT MAFF ABO ITGA3 BOK CDH15 NDFIP2 CISH CFAP263 LAPTM4B EHHADH IDI1 NDUFB6 TMLHE FOXF1 DNAAF3 SIGLEC15 C20orf96 LAD1 COL6A1 LONRF3 LTB4R TACR1 SPATC1L TMEM225
GMPR PIGX VWA5A ARHGEF40 COA4 CALD1 PAG1 SLC9A9 MPZL1 VCL PTGER4 ABCA4 TMEM181 PEG3 LRRC37A2 TBC1D5 DPY30 ADAMTS15 GSTM2 GADD45B PDXDC1 LCN8 MFAP4 TBC1D10A EXOC3L1
USP17L7 GSTM4 TBXAS1 MNAT1 ICAM4 PAPSS1 HIGD1A FMOD EPHB4 ZFYVE27 SLC4A3 NRP1 AMOTL1 SP6 CKLF BGN OAS1 HPS6 PILRB CA5A MAST4 BEX2 OBSCN OCIAD2 COL6A2
CXCL10 PPFIA2 HSPA1B TBC1D7 IGSF10 RGPD2 NKX3-2 SERPINB8 PCSK7 PTPN6 RCAN2 SHE ADAM19 TBX3 ECH1 USP53 SAMSN1 ITGA5 CHMP5 CD164 LANCL1 LHX9 FAM241B SPRY3 CDC50B
SOX4 TAS2R45 CYFIP1 BST2 MACROH2A1 FGF10 APAF1 ACKR4 FOXP2 CYP24A1 TUBE1 FECH OR2H2 PHF24 GOLGA6B SEMA6B PAQR5 UAP1 ADAMTS3 ZNF367 GSE1 GABBR1 LMO7 FOXA2 PVR
PDZRN4 TMEM217 ADORA2B CST1 UNC119 JAK3 SEC13 HMCN1 SPOCD1 CCDC177 DUSP5 SNX18 SPRY1 HLA-A TMEM26 MYO1D PDPK1 TAC4 BTBD1 DNASE1L3 DISC1 TMEM200B ITLN2 RIPOR1 NDUFAF1
KCNH8 SLC9C1 SLC46A3 CCDC141 GYS1 PAQR8 MPPE1 H4C15 TUSC1 LIMS4 ITM2C MAP3K6 OR8D4 CHCHD2 LBHD1 VWC2L IFNLR1 MINPP1 KCTD18 TCIRG1 CCKBR IFITM2 MMP15 RTN2 PGGHG
TAGLN HIVEP2 ZBED2 ADGRL2 FOXC1 PTPRN2 PRKAR1A NPFFR2 BEX5 SLC16A12 FES GGTA1 STYXL1 PITX2 S1PR3 DLC1 CD81 GRAP2 AMH B2M RAB31 SLC22A3 FXYD1 MRC1 ART5
SPCS3 CRYGN CFAP251 EIF5AL1 CLIC1 LHX1 PERP GXYLT2 RBKS BLVRA ANO4 PLXNA2 TLN2 KBTBD2 ACTN4 ALS2CL MCEE KDM6A AMHR2 FETUB TPM4 LAPTM4A ARHGAP31 BPNT2 ADCY8
SHTN1 PCDHGB7 KIAA0825 ANXA8L1 ILK SLC41A1 ATXN1 COPB2 ZNF160 CSF3R MATN2 MX2 VCX3A ZNF177 LRMDA ZNF792 MRPL40 C1orf210 TNFAIP2 DUSP28 ANXA3 SIPA1L2 BLOC1S4 LPAR6 ADSS1
PINK1 TLE5 ACSL3 FCRL1 MRC2 DENND2C STK10 FRRS1 CES1 TRH FHL2 FBN3 BNIP2 ECSCR PLAAT1 ZIM2 CNOT6L GALE OR6T1 EHBP1L1 ZNF469 SLC10A4 UROD ICAM5 POLD4
HEY2 EPB41L3 TDRP CDC42SE1 GATA6 GUK1 RNF6 RIMBP3 TMEM121 C6orf52 SLC27A3 ESRRG C1GALT1 SOD1 LMO2 CAPN13 ZNF627 ZNF717 ALDH1A2 PITRM1 KCNJ5 ENDOD1 KCP GAS2 TMEM54
REPS2 PLEKHG4 MMP23B MARCHF3 S1PR5 GPR22 NT5C1B-RDH14 AQP4 VASP VWDE TCEAL8 SLC2A3 HIPK2 OR8D1 TGFB1 SERPINB1 SLC7A7 KCNA5 RGPD4 P3H2 NPY4R2 PGM2L1 DNAJC25-GNG10 SOX17 ETS2
COL5A2 ZDHHC11 USB1 P3H1 SHH ETV1 TEP1 CREB3L2 FKBP9 MYO6 BCHE OR10G6 PCDH20 RNF181 WIPI1 CAPZA2 TRPC1 GALM STN1 MMP14 THBD FMO4 PRNP PPFIBP1 SYTL4
FAM91A1 RGPD1 SEMA3A COLGALT2 C14orf39 CBFB PAQR6 SMIM29 LIMD1 RNASE1 CNGB1 LRRC69 IFI16 GPR37 GLS2 PRSS58 ZBTB1 SNX14
